Gene list: MGS1416 Murine myoblast PGC1a isoform2 overexpression v control GSE42473
Species: Mus musculus
Database: Enrichr library SysMyo Muscle Gene Sets
Study: GSE42473
Set type: genes differentially expressed in disease samples or models against controls
Resource: http://sys-myo.rhcloud.com/

Down-regulated or lower (234):
1110002E22Rik, Ablim3, Acsl3, Adss1, Ahsa2, AI464131, Ak1, Akap11, Akap6, Aldh1l2, Alpk3, Ammecr1, Amotl1, Ampd3, Ank, Ankrd1, Ankrd10, Ankrd50, Apbb2, Art1, Asb2, Atp11a, Atp1a2, Atp1b1, Atp2a1,
Atp2a2, AV099323, B4galt5, Bag3, Bltp3a, Bzw2, Cacna1s, Cacnb1, Cacng6, Capn3, Carm1, Casq1, Ccn1, Ccn2, Cd44, Cdkn1c, Cdon, Chrnb1, Ckmt2, Clint1, Cmya5, Col4a1, Cptp, Cryab, Csrp3,
Ctbp1, Cth, Cyfip2, Ddit4l, Ddx21, Dennd5a, Deptor, Dio2, Dip2c, Dlgap4, Dmpk, Dnaja1, Dnaja4, Dnajb1, Dnajb4, DUSP13, Egln3, Ei24, Fgf13, Flnc, Fndc3b, Frem2, Frzb, Fxyd6, G3bp1,
Gaa, Gadd45a, Gclc, Gja1, Gm10638, Gys1, H1f2, H2-K1, H3c15, Hmox1, Hnrnpa0, Hsp25-ps1, Hspa4l, Hspb6, Hspb7, Hsph1, Iars1, Idh3a, Ifrd1, Igfbp5, Irx2, Itga7, Jun, Klk1b4, Large1,
Larp4b, Ldb3, Ldlr, Lmcd1, Lmod2, Lmod3, Lrrc2, Lynx1, Marchf8, Mast2, Mb, Mef2c, Mest, Metap1, Mettl21e, Mfhas1, Mgrn1, Mid1ip1, Mllt11, Mpdz, Mrpl39, Msmo1, Msn, Mss51, Mtbp,
Mthfd2, Musk, Mybpc1, Mybpc2, Myf6, Myh4, Myl9, Mylk4, Myod1, Myom3, Naa50, Nap1l1, Nars1, Ncam1, Ncor2, Ndrg4, Net1, Nfil3, Myc, Nolc1, Nrp1, Nsdhl, Nuak1, Ogdh, Oip5os1,
Olfm1, P4ha2, Pacs2, Padi2, Pafah1b1, Parm1, Pbxip1, Pdk4, Pdlim3, Pdzrn3, Pink1, Pip4p2, Pitx2, Plk2, Pln, Plod2, Plpp3, Plpp7, Plxna2, Pmepa1, Porcn, Ppp2r3a, Prkg2, Psph, Ptgs2,
Rab27b, Rab3gap1, Rap1gds1, Rassf3, Rbfox1, Reep1, Rhoq, Rpl5, Runx1, Samd4, Scd2, Septin11, Sgcb, Spp1, Shmt2, Slain2, Slc15a4, Slc20a2, Slc22a23, Slc3a2, Slc40a1, Slc41a1, Slc7a11, Slc7a5, Smad1,
Spry2, Sqle, Srebf2, Srp68, Srxn1, St8sia2, Stard4, Stbd1, Synpo2l, Tcap, Tfrc, Tgfb3, Tgm2, Timp2, Tmed10, Tmem182, Tmem263, Tmem38a, Tmem70, Tmem9, Tnc, Tpm2, Trib3, Trp53inp2, Tsr1,
Txnrd1, Ube2d3, Ubl3, Unc45b, Vegfa, Vps33a, Xbp1, Xpot, Zfp706
